Gene set: LJP006 MCF7 24H-PI-103-10
Species: Homo sapiens
Database: Enrichr library LINCS L1000 Chem Pert
Set type: genes differentially expressed after treatment with a drug or compound
Resource: https://clue.io/

Up-regulated or higher (75):
ACKR3 AMIGO2 APOD ATP9A AZGP1 BNIP3L BTG1 CALCOCO1 CAMLG CCNG2 CD44 CDK5RAP3 CHN1 COLEC12 DIAPH2 EFNA1 EIF4B ERBB3 EVL FBN2 FOS FOXO4 GADD45A GADD45B GPNMB
GSDMB HBP1 HES1 HLA-E HMGCS2 HSD17B11 IER5 IFITM1 IGBP1 IRS2 ITGB4 JUN KLF5 KLHL24 LETMD1 MARCHF6 MINDY1 MT1G MT1X NDRG1 NOP53 NUPR1 PCK1 PHF1 PIK3IP1
PILRB PIM1 PLCB4 PNMA2 PNRC1 PPP1R15A RALGDS RFX5 RPL28 RPS11 RSRP1 SAT1 SDCBP SNHG32 SOCS2 ST6GALNAC2 SULT1A1 TCFL5 TMT1A TOMM20 TPP1 TSC22D3 XIST YPEL5 ZNF91

Down-regulated or lower (55):
ENO1, TMEM47, CSE1L, RRM2, MELK, CKAP4, PTGES, LAPTM4B, ASNS, DTL, LAMP3, SFRP4, ENDOD1, HAT1, THBS1, FLRT2, MRPS12, LTF, FAS, FEN1, ODC1, POLE2, ACOT7, CDC6, TMPO,
NAV3, PTGDS, IDE, DCN, JAG1, MAGED1, LMO4, FKBP14, CCNA2, ZWINT, MCM10, GINS2, CDC25A, STEAP3, TSPYL5, GLIPR1, PSAT1, TUSC3, GRWD1, HSPB8, SRM, PCNA, ICMT, DKK1, CKS1B,
MCM5, USP7, TUBA4A, ANXA5, TUBB6
